Organism: Homo sapiens
Source: Enrichr library LINCS L1000 Chem Pert
Set type: genes differentially expressed after treatment with a drug or compound
Resource: https://clue.io/

Up-regulated or higher (78):
ARHGAP28, TRIM13, HEBP1, CDC20, C2CD5, STK10, MPC2, TBC1D1, EP400, ASB4, CBLL1, CBFA2T2, PRAF2, CCDC25, AMT, ATP6V0E1, CLCA2, DNAJC9, SNCA, CDHR1, DICER1, PPARG, OR10J1, COL8A2, IFNGR1,
CRISP1, CASQ2, ZC3H7B, GAA, DLGAP4, ASGR2, ADH5, ATP1B1, GARRE1, CACNG5, ATG13, NR4A3, BTBD2, CACNG4, NAXD, H2BC21, MAIP1, CLPX, CR2, NR3C1, GPR12, CDK10, DSG2, DCTD, CIZ1,
HGD, PMAIP1, BATF, DLGAP1, BLK, C6orf62, ABL1, ERLIN1, CDK2, COPZ2, ASRGL1, PTK2B, FTSJ1, DDB1, GABRA6, NOTCH1, DCAF10, IGHM, CLTA, GHR, HRC, ARTN, HDGFL3, EID1, HLTF,
CAPNS1, ANKRA2, ECEL1

Down-regulated or lower (42):
ABCA1, ABCC6, ACSBG1, ADGRE5, ALDH9A1, ALDOA, AOX1, ARHGAP25, ARL6IP1, ARTN, ATF7IP, ATP2B2, AURKA, BEX4, BMAL1, CCDC144A, CD4, CLEC1B, CLN3, CNOT6, DOCK6, DSN1, FXYD7, GCAT, HAX1,
HCG4B, HLA-DMA, LDLRAP1, LIMCH1, LINC01565, MAB21L1, MTCL1, PCM1, PKLR, POLD4, PTPN1, RAI14, ST7, SYNRG, TALDO1, TBC1D31, TICAM1

Set: CPC006 NCIH2073 6H-hki-272-10.0
